# Dux (DataSet_11_269)

Organism: Mus musculus
Source: KnockTF
Method: differential expression after knockdown or knockout of a transcription factor or cofactor; direction is not given

Most changed genes, in the source's order (200):
Fzd1 Or4c125 Pkdrej Or13p3 Gcnt3 Tas2r137 1700019M22Rik Gm3230 Asap3 Pcdhb2 Vmn1r142 Lingo1 Btbd16 Alyreffm6 Or1j21 Cyp8b1 Pcdha1 Liat1 Or1j4 Sox21 Cpn2 Or10q3 Tmem154 Vmn1r128 Apoa1
Tas2r118 Vmn1r237 Lhx9 Awat1 1110046J04Rik Slitrk1 Nfkbil1 Nbl1 Ucp2 Fndc3c1 Pln Zfp13 Vmn1r174 Snn Or52ae7 Nrgn Pcdhb21 Ldhal6b Vmn1r234 Unc13d Icam2 Pcdhb5 Or8s10 Adcyap1r1 P4ha3
Or6e1 Smco3 Or10h28 Mir155 Galk1 Apob Gsdma Tbx22 Hunk Mir18 Angptl7 Dqx1 Or6c8b Pcdhb6 Or2t47 Nkpd1 Vmn1r55 Or4d10b Taar7b Or52h7 Piezo2 Neurl1b Or13c7d Ferd3l 4930404I05Rik
Hsd17b1 Mir328 Hibch Or5b99 Lhfpl5 Sowahb Slc18a3 Ifna2 Slc7a8 Smim33 Hrg Barhl2 Nipal4 Paqr9 Or13c7c D130017N08Rik Htr1f Phactr1 Or10ak8 Vmn1r115 Mblac1 Abra Cyp2ab1 Nxph2 Cxcr6
Cdk18 Fbxl16 Fat2 Sytl3 1700028B04Rik Or1e22 Hdgfl1 Ap5b1 Slco2b1 Or6c210 Tal1 Rsph4a Pcdhga6 Gm19897 Vmn1r120 Fbxo2 Nsmf Pank4 Aplnr Mogs Cspg4 Foxd4 Snord89 Fndc7 Ano1
Myh7b Bmper Or2t1 Ush1g Vmn1r4 Cdc42ep5 Emid1 Or2h1b Slc30a10 Mageb4 Prps1l1 Muc5b Itga5 Plekhd1 Or6c69 Ifnb1 Tmem119 Vmn1r15 Styxl2 Spaca4 Synpo2l Trpd52l3 Gpr183 Kcnmb1 5330434G04Rik
Abracl Or52k2 Hoxa2 Slc6a14 Or4k44 Atp6v1g3 Or14j2 Taar7f Ahsg Slc12a4 Xcr1 Scn2b Vmn1r125 Vwa5b1 Or8b12b Susd2 Dzip1l Or4b1c Rps4x Vmn1r160 Sertm2 Rsl1 Bad Catsperg2 Notum
Or10ag52 Alox8 Or52r1c Cela2a Klhl3 Csf3 Ky Cilp Mir1938 Mir5121 Hkdc1 E230029C05Rik Ropn1l Vmn2r67 Dgkb Il12b Slc17a7 Vmn1r224 4933412E24Rik Il1rl1 Or8u10 Clec14a Spesp1 Fam163b Slc38a5
